NREP
Homo sapiens, Harmonizome dataset CM4AI KOLF21J CRISPRi Gene Perturbation Atlas

neuronal regeneration related protein.  (NCBI Entrez Gene Database, 9315)

Set type: gene perturbation
Association: gene-gene perturbation associations by differential expression of gene A following perturbation of gene B
Measurement: gene expression by RNA-seq

Increased expression (237):
MYO7A, MGAM2, PCDHB6, PCDHB7, TNNI1, TMEM151A, SSTR1, GLYAT, PCDHGB3, CCNB3, CCL5, HCRTR1, LYPD6B, SPOCK2, PLEK, COLEC10, SLC26A1, LIPH, SDR9C7, OR52A5, OR51A7, RSPH6A, NANOS2, GJB3, PAX2,
TYRP1, TMEM82, GMNC, S100A2, TMC8, SPHK1, CHRNB3, HES2, NWD2, RAVER1, ALDH8A1, TEKTL1, GLRA3, SIGLEC1, ALPK2, TNFAIP3, TRPV5, GUCY2F, DRP2, C2orf80, GMFG, MS4A15, LRRC10B, FXYD3, REELD1,
GPX2, TRPC7, SPI1, SPRR2F, FOXN4, ZMYM6, TMPRSS5, ATG5, PROZ, MYPN, OTOF, CES4A, SPMIP3, CIMAP1B, LINC02798, LOC122526780, SRARP, MAJIN, H2BW2, RNF227, CLXN, CCN5, OR51M1, LRRN4CL, DLK1,
C3orf80, OR1F1, PCDHA6, RAB41, LOC390937, NKX3-1, NRN1, NTRK1, GJA9, PDE6A, GOLGA6L4, ULBP3, MTMR11, PGLYRP3, S100G, SEMA3G, PRRT4, SH3TC2, SLC45A2, BHLHA9, SCRT2, SCRT1, NAPSA, LRTM2, DRD2,
BCO1, IL40, IL1A, TEKT2, CER1, P2RX2, RAB40AL, MLIP, SPATA9, COX6A2, PEBP4, TNN, C11orf91, DPRX, CRYBB2, PTGIS, DGCR6, WFDC1, GOLGA6B, SLC6A17, TDRD10, SLCO2B1, FGR, SLA, TYR,
HLA-G, PCDHAC1, LAMB3, CNGB1, SMPD1, TMEM255A, CFP, ART4, NMBR, ALDH3A1, RIPPLY2, CRYBA1, TAPBPL, AMN, NT5DC4, NYX, PRPH2, IP6K3, SDS, CTSE, ITGAL, DYDC1, PLSCR2, TGM1, GPR179,
NUTM2A, PCDHGB2, DES, SUN3, PLGLB2, IL17D, TBC1D26, RAB7B, MNX1, AQP1, OR2H2, ERICH6, ERICH3, NIM1K, TGM2, RSAD2, TMEM88, SLC28A3, KCNK9, SLCO1C1, FOSB, TRPM2, SCUBE1, ZBBX, FAM50B,
APLP2, DCC, SCARB1, TIGD7, PRSS48, EPC1, ANKRD17, ARG1, CD300A, CTF1, PPP2R2C, PPP1CB, RAB5A, KRAS, CIZ1, GGACT, GPRC5D, ZNF597, DCLK2, SZRD1, FMO2, ZNF670, IRGQ, TRMT5, RALGPS1,
ATP11C, ZPR1, C5orf34, YWHAG, MIGA1, H3-3B, SORD, SHROOM1, PUS1, RRP8, ESF1, FBXL6, PLEKHH1, ALDH3A2, CDK13, LRRC69, TAF8, CBS, ID4, RNF32, RMND5B, ITM2A, PTPDC1, FERMT1, SPHK2,
STK33, MTMR6, PKIG, TBCE, UBXN4, KRT10, GALNT17, SEC61A1, MKLN1, CCDC85C, LOXL2, DDX1

Decreased expression (116):
- NSG2 (neuronal vesicle trafficking associated 2)
- CACNA1F (calcium voltage-gated channel subunit alpha1 F)
- CPNE1 (copine 1)
- SFR1 (SWI5 dependent homologous recombination repair protein 1)
- ZNF473 (zinc finger protein 473)
- NREP (neuronal regeneration related protein)
- AKAP6 (A-kinase anchoring protein 6)
- TSC22D3 (TSC22 domain family member 3)
- ST6GAL1 (ST6 beta-galactoside alpha-2,6-sialyltransferase 1)
- ECH1 (enoyl-CoA hydratase 1)
- TNNI3 (troponin I3, cardiac type)
- PTPRS (protein tyrosine phosphatase receptor type S)
- ADAM21 (ADAM metallopeptidase domain 21)
- CCDC15 (coiled-coil domain containing 15)
- SMIM1 (small integral membrane protein 1 (Vel blood group))
- RGS20 (regulator of G protein signaling 20)
- ZNF33A (zinc finger protein 33A)
- BAALC (BAALC binder of MAP3K1 and KLF4)
- PTPN7 (protein tyrosine phosphatase non-receptor type 7)
- NPSR1 (neuropeptide S receptor 1)
- CSMD3 (CUB and Sushi multiple domains 3)
- FGF18 (fibroblast growth factor 18)
- OR56B1 (olfactory receptor family 56 subfamily B member 1)
- AHSG (alpha 2-HS glycoprotein)
- MUSK (muscle associated receptor tyrosine kinase)
- LGSN (lengsin, lens protein with glutamine synthetase domain)
- LAMP5 (lysosome associated membrane protein 5)
- IKZF3 (IKAROS family zinc finger 3)
- CSNK2A3 (casein kinase 2 alpha 3)
- UCP3 (uncoupling protein 3)
- ADGRG3 (adhesion G protein-coupled receptor G3)
- ASB2 (ankyrin repeat and SOCS box containing 2)
- GDF6 (growth differentiation factor 6)
- ADGRG1 (adhesion G protein-coupled receptor G1)
- CKM (creatine kinase, M-type)
- TMSB15C (thymosin beta 15C)
- NCAN (neurocan)
- OVGP1 (oviductal glycoprotein 1)
- KLHL35 (kelch like family member 35)
- SLC6A1 (solute carrier family 6 member 1)
- SLC26A3 (solute carrier family 26 member 3)
- TOMM20L (translocase of outer mitochondrial membrane 20 like)
- ODAD1 (outer dynein arm docking complex subunit 1)
- UPK1B (uroplakin 1B)
- ADAM12 (ADAM metallopeptidase domain 12)
- VAX2 (ventral anterior homeobox 2)
- ALDH3B1 (aldehyde dehydrogenase 3 family member B1)
- RASGEF1C (RasGEF domain family member 1C)
- OR4D1 (olfactory receptor family 4 subfamily D member 1)
- CDH15 (cadherin 15)
- SV2C (synaptic vesicle glycoprotein 2C)
- LIME1 (Lck interacting transmembrane adaptor 1)
- DAND5 (DAN domain BMP antagonist family member 5)
- GBX2 (gastrulation brain homeobox 2)
- FLRT3 (fibronectin leucine rich transmembrane protein 3)
- NBPF19 (NBPF member 19)
- FBXO28 (F-box protein 28)
- SCN1A (sodium voltage-gated channel alpha subunit 1)
- TBPL1 (TATA-box binding protein like 1)
- COA8 (cytochrome c oxidase assembly factor 8)
- JPH3 (junctophilin 3)
- TUBGCP2 (tubulin gamma complex component 2)
- ZNF707 (zinc finger protein 707)
- TRPV1 (transient receptor potential cation channel subfamily V member 1)
- VPS16 (VPS16 core subunit of CORVET and HOPS complexes)
- PCDH7 (protocadherin 7)
- C1orf122 (chromosome 1 open reading frame 122)
- PLA2G15 (phospholipase A2 group XV)
- PYDC1 (pyrin domain containing 1)
- VSIG1 (V-set and immunoglobulin domain containing 1)
- DNAJB2 (DnaJ heat shock protein family (Hsp40) member B2)
- ZNF799 (zinc finger protein 799)
- EFHD2 (EF-hand domain family member D2)
- ARFRP1 (ARF related protein 1)
- ITPA (inosine triphosphatase)
- CRHR2 (corticotropin releasing hormone receptor 2)
- P2RX4 (purinergic receptor P2X 4)
- CASP3 (caspase 3)
- RANBP1 (RAN binding protein 1)
- PSMB6 (proteasome 20S subunit beta 6)
- DNAJB1 (DnaJ heat shock protein family (Hsp40) member B1)
- N4BP2L2 (NEDD4 binding protein 2 like 2)
- TMED5 (transmembrane p24 trafficking protein 5)
- DDX39A (DExD-box helicase 39A)
- CHD8 (chromodomain helicase DNA binding protein 8)
- ZKSCAN4 (zinc finger with KRAB and SCAN domains 4)
- NUCB2 (nucleobindin 2)
- FUNDC2 (FUN14 domain containing 2)
- SEC11A (SEC11 homolog A, signal peptidase complex subunit)
- NPAS3 (neuronal PAS domain protein 3)
- STAT4 (signal transducer and activator of transcription 4)
- AVL9 (AVL9 cell migration associated)
- POLR1H (RNA polymerase I subunit H)
- MARCHF6 (membrane associated ring-CH-type finger 6)
- KCTD21 (potassium channel tetramerization domain containing 21)
- NEURL2 (neuralized E3 ubiquitin protein ligase 2)
- MYL12A (myosin light chain 12A)
- PGS1 (phosphatidylglycerophosphate synthase 1)
- HARBI1 (harbinger transposase derived 1)
- CHCHD4 (coiled-coil-helix-coiled-coil-helix domain containing 4)
- GATD1 (glutamine amidotransferase class 1 domain containing 1)
- GRIK3 (glutamate ionotropic receptor kainate type subunit 3)
- CA3 (carbonic anhydrase 3)
- EFNA2 (ephrin A2)
- PRDX2 (peroxiredoxin 2)
- SIVA1 (SIVA1 apoptosis inducing factor)
- ADAM11 (ADAM metallopeptidase domain 11)
- RTKN2 (rhotekin 2)
- NKIRAS1 (NFKB inhibitor interacting Ras like 1)
- HDX (highly divergent homeobox)
- ZNF525 (zinc finger protein 525)
- LDAF1 (lipid droplet assembly factor 1)
- CCDC7 (coiled-coil domain containing 7)
- COMMD8 (COMM domain containing 8)
- BRD4 (bromodomain containing 4)
- RER1 (retention in endoplasmic reticulum sorting receptor 1)
